Organism: Homo sapiens
Source: Enrichr library Proteomics Drug Atlas 2023
Set type: proteins whose abundance changes after treatment with a compound
Resource: https://www.nature.com/articles/s41587-022-01539-0

Up-regulated or higher (146):
- ABAT (4-aminobutyrate aminotransferase)
- ABCB4 (ATP binding cassette subfamily B member 4)
- ABCD1 (ATP binding cassette subfamily D member 1)
- ABHD2 (abhydrolase domain containing 2, acylglycerol lipase)
- ABHD3 (abhydrolase domain containing 3, phospholipase)
- ALAD (aminolevulinate dehydratase)
- ALDOC (aldolase, fructose-bisphosphate C)
- ANGPTL4 (angiopoietin like 4)
- APEX2 (apurinic/apyrimidinic endodeoxyribonuclease 2)
- ARG2 (arginase 2)
- ATF3 (activating transcription factor 3)
- ATG2A (autophagy related 2A)
- BAIAP2 (BAR/IMD domain containing adaptor protein 2)
- BAIAP3 (BAI1 associated protein 3)
- BPGM (bisphosphoglycerate mutase)
- CA8 (carbonic anhydrase 8 (inactive))
- CAPN5 (calpain 5)
- CCDC170 (coiled-coil domain containing 170)
- CCDC186 (coiled-coil domain containing 186)
- CCDC82 (coiled-coil domain containing 82)
- CCN2 (cellular communication network factor 2)
- CCND3 (cyclin D3)
- CDKN1A (cyclin dependent kinase inhibitor 1A)
- CDKN1C (cyclin dependent kinase inhibitor 1C)
- CETN1 (centrin 1)
- CETN2 (centrin 2)
- CLIC3 (CLIC family member 3)
- CLU (clusterin)
- CORO1A (coronin 1A)
- CPA4 (carboxypeptidase A4)
- CPEB4 (cytoplasmic polyadenylation element binding protein 4)
- CRISPLD2 (cysteine rich secretory protein LCCL domain containing 2)
- CRYM (crystallin mu)
- CSRP2 (cysteine and glycine rich protein 2)
- CYB5R1 (cytochrome b5 reductase 1)
- CYLD (CYLD lysine 63 deubiquitinase)
- CYP1A1 (cytochrome P450 family 1 subfamily A member 1)
- DAAM1 (dishevelled associated activator of morphogenesis 1)
- DEPDC7 (DEP domain containing 7)
- DHRS2 (dehydrogenase/reductase 2)
- DNAAF3 (dynein axonemal assembly factor 3)
- DNAJB1 (DnaJ heat shock protein family (Hsp40) member B1)
- DNAJC1 (DnaJ heat shock protein family (Hsp40) member C1)
- DNAL1 (dynein axonemal light chain 1)
- DPYSL4 (dihydropyrimidinase like 4)
- ENPP5 (ectonucleotide pyrophosphatase/phosphodiesterase family member 5)
- ENTPD2 (ectonucleoside triphosphate diphosphohydrolase 2)
- EPB41L5 (erythrocyte membrane protein band 4.1 like 5)
- EPPK1 (epiplakin 1)
- ERN1 (endoplasmic reticulum to nucleus signaling 1)
- EVI5L (ecotropic viral integration site 5 like)
- FAM117A (family with sequence similarity 117 member A)
- FBXO33 (F-box protein 33)
- FCHO1 (FCH and mu domain containing endocytic adaptor 1)
- GAS2L3 (growth arrest specific 2 like 3)
- GCDH (glutaryl-CoA dehydrogenase)
- GCH1 (GTP cyclohydrolase 1)
- GFPT2 (glutamine--fructose-6-phosphate transaminase 2)
- GLDC (glycine decarboxylase)
- GM2A (ganglioside GM2 activator)
- H1-0 (H1.0 linker histone)
- HID1 (HID1 domain containing)
- HMGCS1 (3-hydroxy-3-methylglutaryl-CoA synthase 1)
- HPCAL4 (hippocalcin like 4)
- HYKK (hydroxylysine kinase)
- IDI1 (isopentenyl-diphosphate delta isomerase 1)
- IGSF8 (immunoglobulin superfamily member 8)
- IRF6 (interferon regulatory factor 6)
- IRF7 (interferon regulatory factor 7)
- JUN (Jun proto-oncogene, AP-1 transcription factor subunit)
- KBTBD8 (kelch repeat and BTB domain containing 8)
- KCTD21 (potassium channel tetramerization domain containing 21)
- KIAA0513 (KIAA0513)
- KLC3 (kinesin light chain 3)
- KLHL26 (kelch like family member 26)
- LPIN1 (lipin 1)
- LRRC58 (leucine rich repeat containing 58)
- LZTS1 (leucine zipper tumor suppressor 1)
- MACO1 (macoilin 1)
- MAP1A (microtubule associated protein 1A)
- MAP1LC3B2 (microtubule associated protein 1 light chain 3 beta 2)
- MAP2 (microtubule associated protein 2)
- MCL1 (MCL1 apoptosis regulator, BCL2 family member)
- MFGE8 (milk fat globule EGF and factor V/VIII domain containing)
- MICA (MHC class I polypeptide-related sequence A)
- MIDN (midnolin)
- MLF1 (myeloid leukemia factor 1)
- MT1X (metallothionein 1X)
- MT2A (metallothionein 2A)
- MTRES1 (mitochondrial transcription rescue factor 1)
- MYH15 (myosin heavy chain 15)
- NARF (nuclear prelamin A recognition factor)
- NAT1 (N-acetyltransferase 1)
- NCKAP5L (NCK associated protein 5 like)
- NEU1 (neuraminidase 1)
- NOVA1 (NOVA alternative splicing regulator 1)
- ODC1 (ornithine decarboxylase 1)
- OS9 (OS9 endoplasmic reticulum lectin)
- PDE2A (phosphodiesterase 2A)
- PEG10 (paternally expressed 10)
- PLA2G15 (phospholipase A2 group XV)
- PLCD1 (phospholipase C delta 1)
- PLEKHM1 (pleckstrin homology and RUN domain containing M1)
- PLEKHO2 (pleckstrin homology domain containing O2)
- PLXNA3 (plexin A3)
- PNPLA2 (patatin like domain 2, triacylglycerol lipase)
- PNPLA8 (patatin like domain 8, phospholipase A2)
- PPP1R15A (protein phosphatase 1 regulatory subunit 15A)
- PSAP (prosaposin)
- RAB3A (RAB3A, member RAS oncogene family)
- RAET1G (retinoic acid early transcript 1G)
- RMDN2 (regulator of microtubule dynamics 2)
- RWDD2A (RWD domain containing 2A)
- SERPINB9 (serpin family B member 9)
- SERPINE1 (serpin family E member 1)
- SERPINI1 (serpin family I member 1)
- SLC9A1 (solute carrier family 9 member A1)
- SMARCA2 (SWI/SNF related BAF chromatin remodeling complex subunit ATPase 2)
- SMPD1 (sphingomyelin phosphodiesterase 1)
- SNAP29 (synaptosome associated protein 29)
- SNCA (synuclein alpha)
- SORBS1 (sorbin and SH3 domain containing 1)
- SPSB3 (splA/ryanodine receptor domain and SOCS box containing 3)
- SREBF1 (sterol regulatory element binding transcription factor 1)
- SRXN1 (sulfiredoxin 1)
- STARD4 (StAR related lipid transfer domain containing 4)
- STAT3 (signal transducer and activator of transcription 3)
- TAOK3 (TAO kinase 3)
- TDRKH (tudor and KH domain containing)
- THEMIS2 (thymocyte selection associated family member 2)
- TK1 (thymidine kinase 1)
- TNFSF9 (TNF superfamily member 9)
- TPPP (tubulin polymerization promoting protein)
- TPRG1L (tumor protein p63 regulated 1 like)
- TPRN (taperin)
- TRIM62 (tripartite motif containing 62)
- TUBB4A (tubulin beta 4A class IVa)
- TUFT1 (tuftelin 1)
- USP20 (ubiquitin specific peptidase 20)
- VASN (vasorin)
- VGF (VGF nerve growth factor inducible)
- WDR47 (WD repeat domain 47)
- ZCCHC24 (zinc finger CCHC-type containing 24)
- ZER1 (zyg-11 related cell cycle regulator)
- ZNF324 (zinc finger protein 324)
- ZNF611 (zinc finger protein 611)

Down-regulated or lower (149):
- ADAM19 (ADAM metallopeptidase domain 19)
- TRIB1 (tribbles pseudokinase 1)
- PSRC1 (proline and serine rich coiled-coil 1)
- RGS3 (regulator of G protein signaling 3)
- HOXB9 (homeobox B9)
- BCL9L (BCL9 like)
- TGIF1 (TGFB induced factor homeobox 1)
- KEAP1 (kelch like ECH associated protein 1)
- CDCA7 (cell division cycle associated 7)
- F2RL1 (F2R like trypsin receptor 1)
- CFAP97 (cilia and flagella associated protein 97)
- SLC10A4 (solute carrier family 10 member 4)
- ESCO2 (establishment of sister chromatid cohesion N-acetyltransferase 2)
- PRNP (prion protein (Kanno blood group))
- CUEDC1 (CUE domain containing 1)
- IRF2 (interferon regulatory factor 2)
- ELFN2 (extracellular leucine rich repeat and fibronectin type III domain containing 2)
- SHROOM1 (shroom family member 1)
- FAT1 (FAT atypical cadherin 1)
- NR1D2 (nuclear receptor subfamily 1 group D member 2)
- SEMA4B (semaphorin 4B)
- GJB3 (gap junction protein beta 3)
- TCF7L2 (transcription factor 7 like 2)
- KCNN4 (potassium calcium-activated channel subfamily N member 4)
- EREG (epiregulin)
- HBB (hemoglobin subunit beta)
- ZFP36L1 (ZFP36 like 1 zinc finger CCCH-type)
- RNF138 (ring finger protein 138)
- RNF115 (ring finger protein 115)
- PPRC1 (PPARG related coactivator 1)
- ARHGEF39 (Rho guanine nucleotide exchange factor 39)
- HS6ST2 (heparan sulfate 6-O-sulfotransferase 2)
- PITX1 (paired like homeodomain 1)
- WEE1 (WEE1 G2 checkpoint kinase)
- DUSP4 (dual specificity phosphatase 4)
- SOCS6 (suppressor of cytokine signaling 6)
- MAP3K11 (mitogen-activated protein kinase kinase kinase 11)
- ZC3H12C (zinc finger CCCH-type containing 12C)
- ELFN1 (extracellular leucine rich repeat and fibronectin type III domain containing 1)
- HOXB7 (homeobox B7)
- PHLDA1 (pleckstrin homology like domain family A member 1)
- CARD10 (caspase recruitment domain family member 10)
- RHOBTB3 (Rho related BTB domain containing 3)
- TRAF3 (TNF receptor associated factor 3)
- ADGRG6 (adhesion G protein-coupled receptor G6)
- PRELID3B (PRELI domain containing 3B)
- ERVMER34-1 (endogenous retrovirus group MER34 member 1, envelope)
- ZFX (zinc finger protein X-linked)
- SNX10 (sorting nexin 10)
- PLEKHA3 (pleckstrin homology domain containing A3)
- KLHL42 (kelch like family member 42)
- SLC38A2 (solute carrier family 38 member 2)
- TMEM200A (transmembrane protein 200A)
- IRF2BP2 (interferon regulatory factor 2 binding protein 2)
- TSPAN5 (tetraspanin 5)
- KMT2E (lysine methyltransferase 2E (inactive))
- ZBTB1 (zinc finger and BTB domain containing 1)
- TNRC18 (trinucleotide repeat containing 18)
- GMNN (geminin DNA replication inhibitor)
- HOXB8 (homeobox B8)
- ZNF12 (zinc finger protein 12)
- SENP6 (SUMO specific peptidase 6)
- UCK2 (uridine-cytidine kinase 2)
- ZNF142 (zinc finger protein 142)
- TET2 (tet methylcytosine dioxygenase 2)
- JAK2 (Janus kinase 2)
- CXXC5 (CXXC finger protein 5)
- HYLS1 (HYLS1 centriolar and ciliogenesis associated)
- TMEM97 (transmembrane protein 97)
- HOXB4 (homeobox B4)
- ATXN7L3 (ataxin 7 like 3)
- SOX12 (SRY-box transcription factor 12)
- TNS2 (tensin 2)
- PHLDA3 (pleckstrin homology like domain family A member 3)
- MMP14 (matrix metallopeptidase 14)
- SLC37A1 (solute carrier family 37 member 1)
- SGCE (sarcoglycan epsilon)
- ZNF217 (zinc finger protein 217)
- IRX4 (iroquois homeobox 4)
- TCF3 (transcription factor 3)
- DONSON (DNA replication fork stabilization factor DONSON)
- ZNF777 (zinc finger protein 777)
- ARID2 (AT-rich interaction domain 2)
- NSD2 (nuclear receptor binding SET domain protein 2)
- PATZ1 (POZ/BTB and AT hook containing zinc finger 1)
- FOXC1 (forkhead box C1)
- KIF18B (kinesin family member 18B)
- VCAN (versican)
- BTG3 (BTG anti-proliferation factor 3)
- QSER1 (glutamine and serine rich 1)
- CDC25B (cell division cycle 25B)
- BCAR3 (BCAR3 adaptor protein, NSP family member)
- ID1 (inhibitor of DNA binding 1)
- MCOLN2 (mucolipin TRP cation channel 2)
- BICRAL (BICRA like chromatin remodeling complex associated protein)
- MLPH (melanophilin)
- NR2F1 (nuclear receptor subfamily 2 group F member 1)
- F3 (coagulation factor III, tissue factor)
- ZNF518A (zinc finger protein 518A)
- BMP4 (bone morphogenetic protein 4)
- SLC16A6 (solute carrier family 16 member 6)
- TYRO3 (TYRO3 protein tyrosine kinase)
- SLC26A11 (solute carrier family 26 member 11)
- CCNA1 (cyclin A1)
- PLEKHA2 (pleckstrin homology domain containing A2)
- FBXO5 (F-box protein 5)
- ADGRG1 (adhesion G protein-coupled receptor G1)
- MROH6 (maestro heat like repeat family member 6)
- EHF (ETS homologous factor)
- EPB41L1 (erythrocyte membrane protein band 4.1 like 1)
- TYMS (thymidylate synthetase)
- PCLAF (PCNA clamp associated factor)
- SEMA4C (semaphorin 4C)
- SLC7A11 (solute carrier family 7 member 11)
- PLIN2 (perilipin 2)
- NR1D1 (nuclear receptor subfamily 1 group D member 1)
- NECTIN3 (nectin cell adhesion molecule 3)
- SLC2A1 (solute carrier family 2 member 1)
- OSMR (oncostatin M receptor)
- ZNF114 (zinc finger protein 114)
- AEN (apoptosis enhancing nuclease)
- ZBED5 (zinc finger BED-type containing 5)
- AXL (AXL receptor tyrosine kinase)
- FZD6 (frizzled class receptor 6)
- PDE4B (phosphodiesterase 4B)
- SINHCAF (SIN3-HDAC complex associated factor)
- CDC25A (cell division cycle 25A)
- TNFRSF1A (TNF receptor superfamily member 1A)
- MID1IP1 (MID1 interacting protein 1)
- IVNS1ABP (influenza virus NS1A binding protein)
- SLC20A1 (solute carrier family 20 member 1)
- TCF12 (transcription factor 12)
- PLAU (plasminogen activator, urokinase)
- CCND1 (cyclin D1)
- KLF3 (KLF transcription factor 3)
- CCNA2 (cyclin A2)
- KANSL1 (KAT8 regulatory NSL complex subunit 1)
- GTF2IRD1 (GTF2I repeat domain containing 1)
- SCARA3 (scavenger receptor class A member 3)
- ADGRF1 (adhesion G protein-coupled receptor F1)
- TNS4 (tensin 4)
- LTBR (lymphotoxin beta receptor)
- N4BP2L2 (NEDD4 binding protein 2 like 2)
- JADE2 (jade family PHD finger 2)
- MET (MET proto-oncogene, receptor tyrosine kinase)
- KIF27 (kinesin family member 27)
- HAS3 (hyaluronan synthase 3)
- DDR1 (discoidin domain receptor tyrosine kinase 1)
- NRIP1 (nuclear receptor interacting protein 1)

Set: Quisinostat
